Organism: Homo sapiens
Source: Enrichr library LINCS L1000 Chem Pert
Set type: genes differentially expressed after treatment with a drug or compound
Resource: https://clue.io/

Up-regulated or higher (64):
ADCY2 ADH5 AFF1 AKT1 AMDHD2 AMIGO2 ANKRD12 APBB2 ARHGAP25 ARHGAP28 ARPC2 ARRB2 ASB4 ASRGL1 ATP6V0E1 B3GALT1 BAP1 BBIP1 BCKDK BNC2 C5 CACYBP CASKIN2 CBLL1 CCKAR
CCL18 CCL25 CCT8 CD3E CD40 CD81 CDHR1 CEP97 CIB2 CLDN7 CLN3 CLN5 CPNE6 CRBN DNAI2 DSG2 DYRK1B EDA EIF3M EP300 ERLIN1 ESR1 GLRX5 HACD3 HDC
HSD17B11 LOXL1 PRKAG2 PTK2B REX1BD RRN3 SLC27A3 SNCA SSBP2 SYNGR3 TFAP2A TMEM230 TRIM13 XPNPEP2

Down-regulated or lower (11):
CUL3, ECHDC1, HOXB8, HOXD11, KIR3DL1, NRXN2, PTPRF, QTGAL, SESN1, SPAG7, SYNRG

Gene list: CPC006 SW948 6H-mk-0591-80.0
